# CPC014 HT29 6H-BRD-A52193669-10.0

Organism: Homo sapiens
Source: Enrichr library LINCS L1000 Chem Pert
Set type: genes differentially expressed after treatment with a drug or compound
Resource: https://clue.io/

Up-regulated or higher (57):
HSP90B1, SLC27A3, ATP6V1E1, JPT2, BAP1, MPC2, BBX, EZH1, CCL25, CCDC144A, DCTD, CAPN10, HIGD2A, ADH5, SH3BP5, SORBS3, RITA1, EPOR, HNF4G, REX1BD, TRIM13, INF2, PRCP, MPIG6B, JUN,
ADCY2, DICER1, PTK2B, PLS1, RHOV, C11orf71, ITPR1, BRD3OS, CENPC, MELK, GYG2, MARS1, ERG, CMC2, CIB2, ERLIN1, HIGD1B, CALM3, ATP11A, ARHGEF3, CCDC59, DCLK1, HSPH1, TCERG1, ATP6V0A1,
ARID1A, ADRA2A, APPBP2, POLG2, NPHP4, PSMA2, PATZ1

Down-regulated or lower (30):
KIAA0509, IGF2R, DCP1A, CETN3, PLEKHH3, CCDC40, ATP2A3, EGFR, DKC1, ACOT7, ID4, AAK1, AGL, UBE3C, SESN1, DAXX, TLE1, ATP2B1, LIPA, CCDC33, TMCO1, DHRS2, IL16, ADCY9, IDH1,
ADRA1A, BAD, PSMD10, PLCB3, CD164
